Organism: Homo sapiens
Source: Harmonizome dataset LINCS L1000 CMAP Signatures of Differentially Expressed Genes for Small Molecules
Set type: small molecule perturbation
Association: gene-small molecule associations by differential expression of gene following small molecule perturbation
Measurement: gene expression by L1000 assay

Increased expression (41):
- 1060P11.3
- APOD (apolipoprotein D)
- ARMCX2 (armadillo repeat containing X-linked 2)
- ARMCX6 (armadillo repeat containing X-linked 6)
- CAST (calpastatin)
- CD200 (CD200 molecule)
- CEP15 (centrosomal protein 15)
- CHMP4A (charged multivesicular body protein 4A)
- CLGN (calmegin)
- CPM (carboxypeptidase M)
- CYP1B1 (cytochrome P450 family 1 subfamily B member 1)
- ENPP4 (ectonucleotide pyrophosphatase/phosphodiesterase 4)
- FBXO34 (F-box protein 34)
- GATA3 (GATA binding protein 3)
- GNG11 (G protein subunit gamma 11)
- GUCY1B1 (guanylate cyclase 1 soluble subunit beta 1)
- HES1 (hes family bHLH transcription factor 1)
- ICAM2 (intercellular adhesion molecule 2)
- IL7R (interleukin 7 receptor)
- ITM2A (integral membrane protein 2A)
- JCHAIN (joining chain of multimeric IgA and IgM)
- KYNU (kynureninase)
- LDOC1 (LDOC1 regulator of NFKB signaling)
- LYSET (lysosomal enzyme trafficking factor)
- MTSS1 (MTSS I-BAR domain containing 1)
- NPY (neuropeptide Y)
- OLFM4 (olfactomedin 4)
- PDGFRL (platelet derived growth factor receptor like)
- PLAGL1 (PLAG1 like zinc finger 1)
- PLAT (plasminogen activator, tissue type)
- PPARG (peroxisome proliferator activated receptor gamma)
- PRKAR2B (protein kinase cAMP-dependent type II regulatory subunit beta)
- PTN (pleiotrophin)
- QPCT (glutaminyl-peptide cyclotransferase)
- RAP1GAP (RAP1 GTPase activating protein)
- SCGB1D2 (secretoglobin family 1D member 2)
- SH3BGRL (SH3 domain binding glutamate rich protein like)
- TFAP2A (transcription factor AP-2 alpha)
- TUBA1A (tubulin alpha 1a)
- UBR7 (ubiquitin protein ligase E3 component n-recognin 7)
- VTCN1 (V-set domain containing T cell activation inhibitor 1)

Decreased expression (51):
- AGT (angiotensinogen)
- AK4 (adenylate kinase 4)
- APOA1 (apolipoprotein A1)
- APOE (apolipoprotein E)
- BCL6 (BCL6 transcription repressor)
- CA2 (carbonic anhydrase 2)
- CANX (calnexin)
- CDV3 (CDV3 homolog)
- CEBPA (CCAAT enhancer binding protein alpha)
- CHI3L1 (chitinase 3 like 1)
- COL3A1 (collagen type III alpha 1 chain)
- CRK (CRK proto-oncogene, adaptor protein)
- CTSH (cathepsin H)
- DMD (dystrophin)
- EIF2S3 (eukaryotic translation initiation factor 2 subunit gamma)
- EIF4G1 (eukaryotic translation initiation factor 4 gamma 1)
- EIF5A (eukaryotic translation initiation factor 5A)
- ERAP2 (endoplasmic reticulum aminopeptidase 2)
- F3 (coagulation factor III, tissue factor)
- FABP5 (fatty acid binding protein 5)
- FABP7 (fatty acid binding protein 7)
- FKSG49 (hepatocellular carcinoma-associated antigen HCA25b)
- FLNA (filamin A)
- HSPB1 (heat shock protein family B (small) member 1)
- HSPD1 (heat shock protein family D (Hsp60) member 1)
- IFITM2 (interferon induced transmembrane protein 2)
- IFITM3 (interferon induced transmembrane protein 3)
- IFRD2 (interferon related developmental regulator 2)
- IL1R2 (interleukin 1 receptor type 2)
- IMPA2 (inositol monophosphatase 2)
- LASP1 (LIM and SH3 protein 1)
- LYPLA1 (lysophospholipase 1)
- MACF1 (microtubule actin crosslinking factor 1)
- MAP4K4 (mitogen-activated protein kinase kinase kinase kinase 4)
- MGP (matrix Gla protein)
- MRPL12 (mitochondrial ribosomal protein L12)
- NEBL (nebulette)
- PEBP1 (phosphatidylethanolamine binding protein 1)
- PEG3 (paternally expressed 3)
- PLP1 (proteolipid protein 1)
- PRDX2 (peroxiredoxin 2)
- RPS6KA1 (ribosomal protein S6 kinase A1)
- SERPINA3 (serpin family A member 3)
- SLC16A1 (solute carrier family 16 member 1)
- SLC2A5 (solute carrier family 2 member 5)
- TF (transferrin)
- TGFBR2 (transforming growth factor beta receptor 2)
- THBS1 (thrombospondin 1)
- TNNC1 (troponin C1, slow skeletal and cardiac type)
- WDR1 (WD repeat domain 1)
- WSB1 (WD repeat and SOCS box containing 1)

Gene list: BRD-K26015241_-666_HEPG2_6.0_h_10.0_um
